# Medroxyprogesterone acetate_PANC-1

Organism: Homo sapiens
Source: Harmonizome dataset Tahoe Therapeutics Tahoe 100M Perturbation Atlas
Set type: drug perturbation
Association: gene-drug perturbation associations by differential expression of gene following drug perturbation
Measurement: gene expression by RNA-seq

Medroxyprogesterone acetate perturbation in PANC-1 cell line (Tahoe Therapeutics)

Increased expression (100):
- AKAP12 (A-kinase anchoring protein 12)
- TM4SF1 (transmembrane 4 L six family member 1)
- SFTPA2 (surfactant protein A2)
- PGK1 (phosphoglycerate kinase 1)
- EEF1G (eukaryotic translation elongation factor 1 gamma)
- PITPNC1 (phosphatidylinositol transfer protein cytoplasmic 1)
- PLEKHG2 (pleckstrin homology and RhoGEF domain containing G2)
- SAMD4B (sterile alpha motif domain containing 4B)
- EGFR (epidermal growth factor receptor)
- ERRFI1 (ERBB receptor feedback inhibitor 1)
- NPAS2 (neuronal PAS domain protein 2)
- EGR1 (early growth response 1)
- FTH1 (ferritin heavy chain 1)
- ZNF780B (zinc finger protein 780B)
- IMMP2L (inner mitochondrial membrane peptidase subunit 2)
- NT5E (5'-nucleotidase ecto)
- THSD4 (thrombospondin type 1 domain containing 4)
- ACTG1 (actin gamma 1)
- MT2A (metallothionein 2A)
- WWTR1 (WW domain containing transcription regulator 1)
- ZBTB20 (zinc finger and BTB domain containing 20)
- RPLP1 (ribosomal protein lateral stalk subunit P1)
- SEMA4B (semaphorin 4B)
- SCD (stearoyl-CoA desaturase)
- ITGA3 (integrin subunit alpha 3)
- CAVIN1 (caveolae associated protein 1)
- MYH9 (myosin heavy chain 9)
- RPL35A (ribosomal protein L35a)
- TGFBI (transforming growth factor beta induced)
- ANGPTL4 (angiopoietin like 4)
- RNF220 (ring finger protein 220)
- OSMR (oncostatin M receptor)
- LDHA (lactate dehydrogenase A)
- WSB1 (WD repeat and SOCS box containing 1)
- TRIM66 (tripartite motif containing 66)
- FLNA (filamin A)
- RPS16 (ribosomal protein S16)
- EPAS1 (endothelial PAS domain protein 1)
- BIRC3 (baculoviral IAP repeat containing 3)
- PKM (pyruvate kinase M1/2)
- ARID1A (AT-rich interaction domain 1A)
- LPP (LIM domain containing preferred translocation partner in lipoma)
- HMGA2 (high mobility group AT-hook 2)
- MYL12A (myosin light chain 12A)
- GANAB (glucosidase II alpha subunit)
- GNB1 (G protein subunit beta 1)
- ITGB5 (integrin subunit beta 5)
- PLEC (plectin)
- MKI67 (marker of proliferation Ki-67)
- AHNAK2 (AHNAK nucleoprotein 2)
- PHF14 (PHD finger protein 14)
- EEF2 (eukaryotic translation elongation factor 2)
- DOCK5 (dedicator of cytokinesis 5)
- ITGA2 (integrin subunit alpha 2)
- RPL38 (ribosomal protein L38)
- RPS2 (ribosomal protein S2)
- AGAP1 (ArfGAP with GTPase domain, ankyrin repeat and PH domain 1)
- RPL37 (ribosomal protein L37)
- ERGIC1 (endoplasmic reticulum-golgi intermediate compartment 1)
- CELF1 (CUGBP Elav-like family member 1)
- BNIP3 (BCL2 interacting protein 3)
- VCL (vinculin)
- RIGI (RNA sensor RIG-I)
- YARS1 (tyrosyl-tRNA synthetase 1)
- MCL1 (MCL1 apoptosis regulator, BCL2 family member)
- ATG10 (autophagy related 10)
- NUP98 (nucleoporin 98 and 96 precursor)
- FHL2 (four and a half LIM domains 2)
- SMYD3 (SET and MYND domain containing 3)
- BMERB1 (bMERB domain containing 1)
- GAPDH (glyceraldehyde-3-phosphate dehydrogenase)
- AOPEP (aminopeptidase O (putative))
- EXOC6B (exocyst complex component 6B)
- ACTN4 (actinin alpha 4)
- UBR4 (ubiquitin protein ligase E3 component n-recognin 4)
- BCL2L1 (BCL2 like 1)
- EID2 (EP300 interacting inhibitor of differentiation 2)
- MTHFD1L (methylenetetrahydrofolate dehydrogenase (NADP+ dependent) 1 like)
- LOC112694756 (uncharaterized LOC112694756)
- RABGAP1L (RAB GTPase activating protein 1 like)
- ARHGAP29 (Rho GTPase activating protein 29)
- ZC3HAV1 (zinc finger CCCH-type containing, antiviral 1)
- TANC2 (tetratricopeptide repeat, ankyrin repeat and coiled-coil containing 2)
- NFE2L1 (NFE2 like bZIP transcription factor 1)
- IGF2BP2 (insulin like growth factor 2 mRNA binding protein 2)
- RHPN2 (rhophilin Rho GTPase binding protein 2)
- WNK1 (WNK lysine deficient protein kinase 1)
- GALNT18 (polypeptide N-acetylgalactosaminyltransferase 18)
- RPL9 (ribosomal protein L9)
- TEAD1 (TEA domain transcription factor 1)
- RAD51B (RAD51 paralog B)
- TBC1D8 (TBC1 domain family member 8)
- EXOC4 (exocyst complex component 4)
- TBCA (tubulin folding cofactor A)
- MYO9A (myosin IXA)
- RPS29 (ribosomal protein S29)
- EXT1 (exostosin glycosyltransferase 1)
- STXBP5 (syntaxin binding protein 5)
- PRKN (parkin RBR E3 ubiquitin protein ligase)
- TRIM56 (tripartite motif containing 56)

Decreased expression (100):
VIM, PTMA, HSP90AB1, TMSB10, PABPC1, UACA, HSP90B1, ZCCHC7, YBX1, JMJD1C, FMNL2, SNX14, GOLGA4, SPAG9, TRIO, SMG1, FTL, NUCKS1, P4HA1, PCBP2, KTN1, TMEM123, MORF4L2, NAP1L1, BIRC6,
PDIA6, KCNMA1, ARL6IP1, CD109, OGA, ARID4B, UBC, ADAM17, CENPF, MATR3, NPM1, MAP3K2, RAP1B, MED13L, RPS5, ZNF292, S100A10, PERP, DDIT4, CANX, USP3, SUCO, ZFP36, TAX1BP1, TSC22D2,
HSPD1, SPATS2L, S100A6, ASH1L, SETD5, FBL, UBR5, LRPPRC, TAF1D, CBX3, ARF4, KMT2E, HSPA9, ITGB1, SNX3, POLR2A, SRP54, IBTK, PICALM, SEC24A, TFG, RBPJ, DLG1, NOP58, WASF2,
TRA2A, KDM2A, DSTN, UBR2, SPINT2, ECT2, TBC1D23, GARS1, PFN1, TPX2, MCTP1, WDR45B, HNRNPR, YWHAQ, TOP2A, COG5, UBA6, IPO7, PTPRJ, PLOD2, NUP58, CALM2, CALM1, EIF3K, HILPDA
